# MCF7 IOX2 1ΜM 24H

Organism: Homo sapiens
Source: Enrichr library Sciplex Drug Perturbation Signatures 2025
Set type: genes differentially expressed after treatment with a drug or compound
Resource: https://jaspar.elixir.no/

Up-regulated or higher (498):
ABHD17B, ABL2, ACTG1, ACTN1, ACTR3, ADAM10, ADAMTS17, ADIPOR2, AGR3, AHCY, AHNAK, AIG1, AMBRA1, ANK3, AP2M1, APMAP, APRT, AREL1, ARHGAP5, ARID1A, ARID3A, ARID4B, ARIH1, ARL3, ARPC2,
ASAP2, ASPM, ASXL2, ATG7, ATOSA, ATP2A2, ATP2B1, ATP5F1D, ATP5F1E, ATP6V0B, ATRX, ATXN1, AZIN1, B4GALT1, B4GALT4, BABAM2, BACE1, BASP1, BBX, BCAR3, BCL7A, BPTF, BRIP1, BRK1, BRWD1,
CAB39, CACNG4, CACUL1, CALCR, CALM1, CAMK1D, CAMSAP2, CAND1, CCND1, CCSER1, CD151, CD63, CD9, CDC42BPA, CDPF1, CDV3, CELSR2, CEMIP2, CENPB, CEP350, CERS6, CERT1, CFDP1, CLASP2, CLIC4,
CLIP1, CLNS1A, CLTC, CLU, CMSS1, CMTM6, CMTM8, COL4A5, COQ4, COX5B, COX6A1, COX7A2, CRY1, CSDE1, CSNK1G1, CSPP1, CST3, CTBP2, CTCF, CTDSP2, CTDSPL, CTNNA3, CTSD, CUEDC1, CUX1,
CXXC5, CYB561, CYBC1, DCAF4, DCLK1, DDI2, DHCR24, DIAPH1, DLG5, DNM1L, DNMBP, DSPP, DSTN, DTNBP1, ECD, ECE1, EEF1A1, EEF1A2, EEF1D, EFHC1, EIF1, EIF4A3, ELAPOR1, ELP2, EMP2,
ENO1, EP300, EPB41L2, EPB41L5, ERBB3, ERC1, ERC2, ERCC6L2, ERGIC3, ESR1, ESYT1, ETFA, EXOC4, EZH2, FAF2, FAM193A, FBXL17, FERMT2, FGFR2, FLII, FLNB, FMN1, FNDC3A, FOS, FOXA1,
FOXRED2, FRMD5, FTH1, G3BP1, GALNT6, GAN, GANAB, GATAD2B, GIPC1, GLG1, GNA13, GNB1, GPATCH2, GPD2, GPS1, GPS2, GRB2, GREB1, GRN, GSTK1, GTF3C4, HDGF, HDLBP, HEBP2, HELZ,
HIBADH, HIF1A, HIP1, HLCS, HM13, HMGCR, HMGN1, HS3ST5, HSP90B1, HYOU1, IDH2, IER2, IGFBP5, IKZF2, ILF3, INPP4B, IRS2, ITGA3, ITGB5, ITM2B, KANSL1L, KDM5B, KHDC4, KIAA1191, KIAA1217,
KIFAP3, KLF10, KLF6, KMT2A, KRT19, KRT8, KRT80, LAMA5, LDHA, LDLRAD4, LEPROT, LMNA, LOC102724023, LOC112694756, LONRF2, LPCAT3, LPP, LRBA, LRPAP1, LRPPRC, LXN, MAML3, MAP3K13, MAPRE1, MARK3,
MAVS, MBOAT2, MCM9, MDM2, MDN1, MECP2, METTL16, METTL9, MGAT5, MICALL2, MIDEAS, MLEC, MLLT10, MLXIP, MMAB, MRPL13, MRTFA, MTDH, MTHFD1, MUC16, MYH9, MYL6, MYO10, MYO16, MYO1D,
MYO9A, MYOF, N4BP3, NBPF15, NCOA1, NCOA3, NEBL, NEDD9, NFATC2, NFATC3, NFX1, NHERF1, NHS, NIN, NINL, NIP7, NIPAL2, NME3, NOCT, NONO, NRAS, OPA3, OSBPL8, OSBPL9, OTUD5,
PABPC1, PACS1, PANK2, PAWR, PCBP2, PCCB, PCNX2, PDCD4, PDCD6, PER2, PER3, PFKP, PGLS, PHACTR4, PHF2, PHF20, PHTF2, PIP5K1A, PITPNB, PLIN3, POLR1B, POTEF, PPFIA1, PPP1CC, PPP1R7,
PPP6R3, PRDX1, PRKAR1A, PRKCE, PRRC2C, PSMB7, PSMC2, PSMD12, PTMS, PTP4A2, PTPN13, PTPRF, PUS7, PXDN, RAB10, RAB1A, RABGAP1, RACK1, RAD17, RAD23B, RALGPS2, RBM10, RBMX, RCOR1, RFWD3,
RGS6, RHEB, RHOBTB3, RHOD, RHPN2, RNF10, RNF103-CHMP3, RNF11, RORA, RPL10A, RPL11, RPL12, RPL15, RPL18A, RPL19, RPL22, RPL23, RPL26, RPL28, RPL29, RPL3, RPL30, RPL31, RPL35, RPL35A,
RPL37A, RPL38, RPL4, RPL5, RPL7A, RPL8, RPLP0, RPLP1, RPS11, RPS12, RPS14, RPS15, RPS17, RPS18, RPS19, RPS2, RPS21, RPS27, RPS29, RPS3, RPS4X, RPS5, RPS6, RPS7, RPS8,
RPSA, RRP12, RSL24D1, RUBCN, SCAPER, SCFD1, SCFD2, SCUBE2, SDC4, SDK1, SEC61A1, SEC62, SEMA3C, SENP5, SEPTIN11, SERINC5, SERPINE1, SET, SETD5, SF3B2, SFXN2, SGMS1, SH3BP5, SHANK2, SHOC2,
SINHCAF, SIPA1L3, SLC22A23, SLC25A3, SLC35F5, SLC39A6, SLC4A7, SLC7A2, SLC9A7, SLCO3A1, SMAD3, SMIM14, SMURF2, SMYD3, SND1, SNRPD3, SNX13, SNX29, SNX5, SOD1, SPPL3, SREBF1, SSBP3, SSH2, SSR1,
STARD13, STAT3, STAT5B, STC1, STIP1, STK38, STX12, STX16, SUMF1, SUMF2, SUPT16H, SUSD6, SYT12, TAF13, TANC2, TAPBP, TBCE, TCF7L2, TENM3, TET2, TET3, TFF3, THSD4, TIAM1, TK1,
TLE1, TLE3, TLK1, TLK2, TMBIM6, TMED10, TMEM164, TMEM192, TNFRSF11B, TNKS, TOGARAM1, TOMM20, TPM1, TPM4, TRIM37, TRIO, TUFT1, TXN2, UBE2H, UBE2I, UBE2K, UBE3D, UBL4A, UFC1, UGCG,
UGDH, USP1, USP8, VASP, VCL, VMP1, WDFY3, WDPCP, WEE1, WWP2, XKR6, YEATS2, YWHAZ, ZBTB11, ZBTB7A, ZFHX3, ZFP64, ZHX3, ZKSCAN1, ZNF3, ZNF706, ZNHIT1, ZSWIM5

Down-regulated or lower (498):
AAK1, ABAT, ABCA5, ABCC5, ABTB2, ACACA, ACBD6, ACIN1, ACYP2, ADAMTS19, ADGRV1, ADNP, AFTPH, AGAP1, AGO2, AGR2, AK1, AKAP13, AKAP9, ANKIB1, ANKRD11, ANLN, AP1G1, AP2A1, APBB2,
APLP2, ARB2A, ARHGAP24, ARMH3, ASH1L, ATAD2, ATF7IP2, ATP6V0E1, ATXN7, AUTS2, BAZ1B, BCAS1, BCAS3, BCAS4, BCL2, BICDL1, BLTP2, BMP7, BMPR2, BRD4, BTBD7, CAMKMT, CANX, CAPN7, CAPZB,
CARMIL1, CASP2, CBX3, CBX4, CCAR1, CCDC191, CCNT2, CCT3, CCT7, CDC14A, CDH18, CDK5RAP2, CENPP, CHD3, CHD6, CHD9, CKAP5, CLOCK, CLSTN2, CMIP, CNOT4, CNOT6, COIL, COL5A1, COMMD1,
COPG2, CPLANE1, CRACD, CREB1, CREBBP, CRYBG1, CSE1L, CYFIP1, CYTH1, DCDC2, DDB2, DDX3X, DDX6, DENND1A, DENND1B, DERL1, DHX15, DIP2B, DIS3L, DLG1, DNAJC1, DOCK6, DPP8, DPY19L4, DPYD,
DSCAM, DTNA, DYNC1H1, ECPAS, EEF2, EIF2AK2, EIF3A, EIF4G1, EIF4G3, ELOF1, ENOSF1, EPC1, EPHA4, EPHB4, EPS15L1, ERBB4, ETF1, EVL, EXOC6B, FAF1, FAM120B, FAM174B, FAM193B, FAM222B, FANCI,
FARSB, FASTKD4, FBXL18, FBXO42, FBXW11, FIGN, FLOT1, FNBP1, FOXO3, FOXP1, FTO, FTSJ3, FUS, FUT8, FXR1, FZR1, GABPB2, GAPDH, GATA3, GFRA1, GIGYF2, GLYR1, GNAQ, GNAS, GOLGA2,
GOLGA4, GPATCH1, GPATCH8, GPR107, GPR137C, GPR158, GREB1L, GRHL2, GSE1, GSK3B, GTF3C1, GTF3C2, GULP1, H2AX, H2BC5, HDGFL3, HECTD4, HERC2, HERC4, HID1, HIVEP3, HMCN1, HMGB1, HNRNPC, HNRNPD,
HNRNPF, HNRNPLL, HNRNPR, HS3ST3A1, HS6ST3, HSDL2, HSP90AA1, HSPB1, HSPH1, IFI27, IFI6, IGF1R, IGSF3, IMMP2L, INO80, INSR, INTS2, ISG15, IST1, ITPRID2, JAK2, JARID2, KANSL1, KAT6B, KATNBL1,
KAZN, KCNJ3, KDM5A, KDM6A, KIAA0319L, KLHL5, KMT2C, KMT5B, KNL1, KPNA1, KRT18, KYNU, LGALS3, LLGL2, LPIN2, LRIF1, LRP1B, LTBP1, LURAP1L, MACROD2, MALRD1, MAP3K20, MAP4, MAP4K3, MAP4K5,
MAPK1, MAPK8IP3, MAPKAP1, MARK2, MARVELD3, MBD5, MBNL1, MCCC2, MECOM, MED12L, MED13L, MGA, MGRN1, MIS18BP1, MKI67, MLPH, MON2, MRTFB, MSI2, MUC1, MYBL1, MYO1B, MYO1E, MYO5C, MYO6,
N4BP2L2, NAALADL2, NAV1, NBAS, NCAM2, NCKAP5, NDUFS1, NECTIN2, NEMF, NF2, NIPBL, NKTR, NMD3, NOP58, NOS1AP, NPAS3, NPC1, NPEPPS, NQO1, NR6A1, NRCAM, NRDC, NRIP1, NSD1, NSD2,
NT5C2, NUCKS1, NUP155, NUP43, NXNL2, OGDH, OLA1, OSBPL10, PAIP2, PANK3, PARD3, PARD3B, PARD6B, PARP14, PATJ, PCBP3, PCNT, PDE7A, PDS5A, PDS5B, PDSS2, PFKL, PHF14, PICALM, PIK3C2A,
PIK3R1, PIKFYVE, PIP4K2A, PKM, PKN1, PKP4, PLCB1, PLOD2, PLXDC2, PLXNA4, PMM2, POLR1D, POM121C, PPP1R12B, PPP1R13B, PPP2CB, PPP2R5E, PRDM2, PREX1, PRICKLE2, PRKDC, PRKG1, PRPF6, PRR11, PRR14L,
PRRC2B, PSME1, PTEN, PTGES2, PTGES3, PTK2, PTPN14, PTPRJ, PUM1, R3HDM1, R3HDM2, RAB22A, RAB3GAP1, RAB5A, RAB6A, RABEP1, RABL6, RAD18, RAD51B, RAD51C, RALGAPA1, RANBP9, RBBP5, RBM14-RBM4, RBM25,
RBM26, RBM28, RBM39, RC3H1, RC3H2, RIGI, RMDN1, RMND1, RNF121, RNF213, RNF216, RNGTT, RNPS1, RPAP2, RPRD2, RPS6KB1, RREB1, RTN3, SACK1H, SCD, SCLT1, SERINC1, SETD3, SETDB1, SETX,
SFPQ, SGCG, SHLD2, SKA2, SKIC8, SKP1, SLC19A2, SLC24A3, SLC25A2, SLC25A29, SLC38A1, SLC44A2, SLC6A14, SLF1, SMC4, SMCHD1, SMG1, SMG6, SNED1, SNRNP70, SP100, SPG21, SPICE1, SPINT2, SPTAN1,
SPTBN1, SQSTM1, SREBF2, SREK1, SRGAP1, SRP54, SRRM1, SS18L1, SSBP2, ST7L, ST8SIA6, STAT1, STAU1, STK24, STRBP, STX8, SUGP2, SYNE2, SYT1, TAF15, TAMM41, TANGO2, TAOK3, TASOR2, TBC1D32,
TBC1D5, TBC1D9, TBL1XR1, TCF25, TECPR2, TGFB2, THADA, THRAP3, TMCC1, TMEM131, TMEM260, TMEM63A, TMEM64, TMPO, TMTC2, TNPO1, TNRC18, TNRC6B, TOP3A, TOP6BL, TP53, TPBG, TPD52, TPT1, TRIM33,
TRIM56, TRIP11, TRIP12, TRMT2B, TRPM7, TRPS1, TRRAP, TUBA1B, TUBB, TUBB4B, TULP4, TUT7, UBAP2, UBC, UBE2B, UBE2D2, UBE2E1, UBE2N, UBE3C, UBR2, UBR5, UEVLD, UNK, USF3, USP15,
USP3, USP32, USP9X, VAPB, VDAC1, VKORC1L1, VPS72, VTI1A, WASHC4, WWC1, WWOX, ZBTB2, ZC3H14, ZCCHC7, ZDHHC14, ZDHHC20, ZER1, ZFC3H1, ZFP36L1, ZNF804B, ZNRF1, ZRANB3, ZSWIM6
